Organism: Homo sapiens
Source: Enrichr library LINCS L1000 Chem Pert Consensus Sigs
Set type: genes differentially expressed after treatment with a drug or compound
Resource: https://maayanlab.cloud/sigcom-lincs/#/Download

Up-regulated or higher (247):
ABCA1, ABCG1, ACKR3, ACTC1, ACTG2, ADAT1, ADGRF5, ADGRG6, AEBP1, AGPAT5, ALCAM, ALDH18A1, ANK2, APC, APOLD1, AQP3, ARHGAP32, ARHGDIB, ASF1A, ASPH, ASPN, ATP11B, ATP8B1, ATRX, AUTS2,
AZU1, B4GALT6, BAHCC1, BASP1, BCAP31, BCHE, BCLAF1, BIK, BMP2, BZW1, BZW2, C1QB, CALML3, CANT1, CBR4, CCL5, CCL8, CCN1, CCNB1, CD200, CD320, CD74, CD84, CD8A, CD8B,
CD9, CD93, CEBPA, CFD, CHD9, CHSY1, CLC, COL1A2, COL3A1, COL5A2, COL6A3, COMT, CRABP2, CREB1, CRYBG1, CSGALNACT1, CST7, CTBP2, CTSG, CTSW, CXCL10, CXCL11, CXCL14, CXCL9, CYFIP1,
CYTL1, DAAM1, DCHS1, DCK, DEGS1, DENND1B, DES, DGCR8, DMXL1, DPYSL3, DYNLT1, EFNA1, EGLN3, ELANE, ELN, EMILIN1, EMP1, ENAH, EPN2, ERG, ERLIN1, F12, FABP4, FABP5, FABP6,
FBXO28, FGFR2, FHL1, FLT3, GALNT11, GBP1, GGH, GNG11, GPNMB, GREM1, GZMA, GZMK, HLA-B, HLA-C, HLA-DRB1, HLA-E, HLA-F, HMG20B, HOPX, HOXA5, HSPG2, IFI27, IGFBP2, IGSF3, IKBKE,
IKZF1, IL2RG, INHBA, ISG15, ITGA5, ITGAV, ITM2A, JADE3, JAG1, KIAA0753, KLHL9, KRT1, KRT13, LAMA4, LHFPL2, LIMCH1, LIMS2, LPP, LYST, MAD2L1, MALL, MGLL, MGP, MN1, MPO,
MXRA7, MYB, MYH11, NFIB, NGRN, NKG7, NOTCH2, NR4A2, NRN1, NRP1, NVL, P4HB, PANK3, PBX3, PCOLCE2, PDE4B, PDE6D, PDLIM3, PEX11A, PFKFB3, PFKP, PGAM1, PID1, PLS3, PLVAP,
PMEPA1, PMP22, PMPCA, POSTN, PPARG, PRAME, PRF1, PRG2, PRKAR2B, PRKCH, PRR5, PRRC2B, PSMB8, PSMB9, PSMD5, PTPRE, QSOX1, RNASE3, RPS4Y1, RRP12, RTCB, SC5D, SERPING1, SERTAD2, SH3BGRL,
SLC12A2, SLC25A14, SLC26A2, SLC43A3, SLCO2A1, SLURP1, SMAD1, SMTN, SMYD3, SNRPA1, SORBS1, SPINK2, SPON2, SPRED2, SPRY2, SRGN, SRPX, STAT1, STAT3, STK26, STUB1, SUV39H1, SYNM, SYNPO, TAP1,
TARP, THBD, THBS4, TIE1, TMED3, TNFRSF1A, TNFRSF9, TNS1, TOR1AIP1, TSPAN13, TSPOAP1, TTC19, TUBB6, TYROBP, UNC45A, USP6NL, VAMP5, WWTR1, XPNPEP1, XRCC6, ZBED4, ZEB1

Down-regulated or lower (243):
NDUFB1 CXCL13 CTSH IGSF1 GOLGA8A PRNP HSPA6 GLDC DLK1 PCNA ALDH1A2 AKR1C1 SEC14L1 TKT AKR1B10 HLA-DMB PTGDS DTX4 CES1 SLC6A14 SULT1A1 PLBD1 CPVL CDK18 PBX1
CAPN3 CAP2 SOX9 ORM1 DMTF1 TJP2 TRH MUC4 ADAM10 STC2 SERPINA1 IFI30 ANXA4 HACD1 CFI SELENOP KIF1B AKR1C2 SCGB2A1 CHN2 NRCAM EIF5 RGS2 NPC2 FABP3
CFB MYH10 CLU CDC20 CCNB1IP1 HP DNAJA3 ENO2 BCL6 SERPINA3 NANOG RELB TIMM9 ENPP2 TNFAIP2 P2RY13 AHSG PI3 FPR1 RCBTB1 TDO2 TF NQO1 MET POU2AF1
LRIF1 GREB1 GPR37 GCLM MARCKS CAST PANK2 DKK1 SORT1 BEX1 S100A9 TMEM243 COG5 IER5 TYMS GAB2 TIAM1 HERPUD1 CUTA MUC5B SLC12A8 AKR1C3 IFRD1 SEMA3B TRAM1
SLC47A1 CLGN TSC22D3 GDF15 C3 IGF1 DAPK1 TNNT1 SOX17 UPF3A OSBPL3 KRT17 DPP4 SULT1A2 PPP1R15A PEX5 SERPINH1 PAK1 FGA PEA15 FBXO11 MT1E NAMPT EMX2 APOA1
NPTXR GAS6 ASRGL1 SCGB1D2 PRRG1 ALDH1A1 S100A12 TPP1 HNMT GABRP DDIT4 SORD FCN1 SCNN1A STX1A STX3 LY86 KLF5 LGALS2 CLASRP MICB CRYAB CCDC86 NEU1 KRT23
CLDN10 ENPP1 PLAAT3 FGG KLK5 SAMHD1 L1CAM C2CD5 AGT NNMT PPA1 ARPP19 HSPH1 SLPI SLC38A2 CXCL2 SLC3A2 LOX TBC1D2 PTX3 SPINK1 CKS2 KRT7 MAVS CNPY3
APOE DNAJB9 NPR3 MAFB RSRP1 DCBLD2 PUDP FLRT3 CX3CR1 PLOD2 IL17RB ANXA3 SAT1 EVI2A KRT19 ALB AP1S2 HMOX1 RARRES1 KCNJ15 ALG8 DDIT3 NRGN CP MYRF
P4HTM F13A1 CDK14 PRPF19 ESRP1 AK4 SYT1 CST3 ATP6V1D PDZK1IP1 CLIC4 AGPS WFDC2 TBX3 NFIL3 FKBP1B CAMK2N1 SULT1C2 SHTN1 SEM1 FTH1 PRDX2 EPCAM MMP7 FGB
PMPCB PECR CHMP4A SNX5 PFN2 SERPINA5 F5 LMO4 ATP6V1C1 RBBP8 RAD23B NHERF1 ANPEP SLC27A2 EIF2S2 TMT1A BHLHE41 MSX1

Gene set: DMAB-anabaseine
